Organism: Homo sapiens
Source: Enrichr library LINCS L1000 Chem Pert
Set type: genes differentially expressed after treatment with a drug or compound
Resource: https://clue.io/

Up-regulated or higher (13):
GHR, TCP11L1, HHLA1, CUL9, NPR2, STAMBP, SMYD3, AMOT, RRAGA, DMAC2, HOOK2, PTPRC, FAH

Down-regulated or lower (30):
- CEACAM1 (CEA cell adhesion molecule 1)
- DOCK6 (dedicator of cytokinesis 6)
- DDX19A (DEAD-box helicase 19A)
- AKAP6 (A-kinase anchoring protein 6)
- ERG (ETS transcription factor ERG)
- KRT5 (keratin 5)
- SMARCA4 (SWI/SNF related BAF chromatin remodeling complex subunit ATPase 4)
- GCAT (glycine C-acetyltransferase)
- AFF1 (ALF transcription elongation factor 1)
- DBP (D-box binding PAR bZIP transcription factor)
- ALDH7A1 (aldehyde dehydrogenase 7 family member A1)
- ANK2 (ankyrin 2)
- SGCB (sarcoglycan beta)
- TICAM1 (TIR domain containing adaptor molecule 1)
- SOX11 (SRY-box transcription factor 11)
- DUSP4 (dual specificity phosphatase 4)
- AK2 (adenylate kinase 2)
- ARID4B (AT-rich interaction domain 4B)
- GNAT1 (G protein subunit alpha transducin 1)
- RECK (reversion inducing cysteine rich protein with kazal motifs)
- CD84 (CD84 molecule)
- DPF2 (double PHD fingers 2)
- MTCL1 (microtubule crosslinking factor 1)
- WASHC3 (WASH complex subunit 3)
- CDR1 (cerebellar degeneration related 1)
- CNNM3 (cyclin and CBS domain divalent metal cation transport mediator 3)
- ACSBG1 (acyl-CoA synthetase bubblegum family member 1)
- NOP14-AS1 (NOP14 antisense RNA 1)
- NR2F6 (nuclear receptor subfamily 2 group F member 6)
- FLNA (filamin A)

Gene set: CPC009 VCAP 24H-BRD-K46681113-10.0
